CPC002 HA1E 24H-cyclo [arg-gly-asp-d-phe-val]-10.0
Homo sapiens, Enrichr library LINCS L1000 Chem Pert

Set type: genes differentially expressed after treatment with a drug or compound
Resource: https://clue.io/

Up-regulated or higher (140):
ACAD8, ACD, ACTL7A, ANAPC5, ANK2, AP2B1, APOE, APOOL, ARIH1, ARL4A, ARMC6, ATP1B1, ATP5F1D, CAPG, CARD8, CCND2, CD24, CEP76, CHAC1, CLASP2, CLOCK, CNOT1, CNPPD1, CRK, CRYGB,
CRYGC, CSF3R, CTNNAL1, CTSE, CXCR4, CYP2E1, DNAJB2, DNMT1, DTNA, DYNLT3, DYRK2, ELAVL2, ELP4, ENDOU, EPRS1, EPS8, FOXM1, FRS2, FSD1, FUBP1, GABPB1, GGT1, GTPBP8, HAVCR1, HSPA13,
HUNK, HUS1, IGHMBP2, IL27RA, IL6ST, IPO7, ITGB1BP1, ITGB3, ITGB5, ITIH4, JAG1, JAG2, KAT7, KAZN, KBTBD11, KCND3, KCNK15, KCNK7, KHDRBS3, KIF22, KLHL26, KLHL9, KRT31, KRT5, LMX1B,
MAPRE3, MARS1, MAU2, MLEC, MTCL1, MYCBP2, NCAPD2, NFKBIB, NPAS2, NPBWR2, NPEPL1, NPHS1, NR0B1, NR0B2, NR2F6, NR4A3, NRIP3, PCNA, PGGT1B, PHC1, PIP4K2A, PKLR, PMP22, PPP1R14B, PRDM16,
PROM1, PRP4K, PRPF18, PRR14, PRY, PSG3, PTMA, QPCTL, REEP4, RELB, RPA1, RREB1, SASH3, SEC63, SIGLEC8, SLC27A3, SMYD3, SNAP25, SPICE1, STAC, TAF6, TAPBPL, TCF12, TCP11L1, TG,
TM9SF1, TMEM106C, TNFRSF9, TRAM2, TXNRD1, WASHC3, WNT7A, WSB2, YME1L1, YRDC, ZKSCAN4, ZNF232, ZNF329, ZNF451, ZNF821

Down-regulated or lower (56):
KLHDC2 EPB41L1 DPH2 CHI3L2 HADHB CROCC ATPAF2 SLC5A6 ADCY3 NOTCH1 PLK1 CLDN7 NXT1 CST8 CCND2 ZNF287 ILK FOXG1 CDKN2D DR1 APOC2 CD6 URI1 SSBP2 FAM53B
REX1BD BAHD1 COPZ2 DEPDC5 APC2 COX5A ANKRA2 ARID1A BUB1 ABCG1 BCR ARHGAP35 CREB1 HCG4 CHRNB1 CEP85 DKC1 ADRA2A GRTP1 NTRK2 DYNLT1 TMEM109 ATXN7L1 SMNDC1 ADCY2
ASIC2 ARPC4 AKT1 CFHR2 ELOVL5 CPS1-IT1
